CP21R7_A-172
Homo sapiens, Harmonizome dataset Tahoe Therapeutics Tahoe 100M Perturbation Atlas

CP21R7 perturbation in A-172 cell line (Tahoe Therapeutics)

Set type: drug perturbation
Association: gene-drug perturbation associations by differential expression of gene following drug perturbation
Measurement: gene expression by RNA-seq

Increased expression (100):
VIM, AKAP12, MT2A, TMSB10, PODXL, PLAT, HSP90B1, CDH13, ADAMTS6, ASPH, CSTB, EGFR, NAV1, EFNA5, COL5A1, AHNAK, CANX, ERRFI1, LDHA, LOC112694756, IGFBP3, ENO1, ITGA2, CD44, DCBLD2,
SLC39A11, HSP90AB1, LMNA, PKM, HSPA5, CALR, ITGA3, CALM1, TPM4, APP, CALM2, TMSB4X, KCNQ5, SPTBN1, AHNAK2, MACF1, MAP1B, CCND1, PTPN14, DGKG, S100A10, HLA-B, PRRC2C, DSPP, PBX3,
S100A6, NT5E, FRMD4A, MYH9, NAV2, FN1, HNRNPA2B1, LAMC1, ARHGEF10, FLNB, STC1, ACTG1, RPS6KA2, PITPNC1, ABL2, FSTL1, BACE2, PRSS23, HDAC9, COL3A1, THBS2, POTEF, TPM3, DOCK5, MKI67,
PTMA, ALCAM, CAPN2, SIPA1L3, GOLGB1, PLXNA2, RRBP1, CENPF, FLNA, CD59, PRELID2, TUBB4B, SDCCAG8, RPL26, HIVEP3, NPM1, FBXL7, SEC61G, HS3ST3A1, MPRIP, TBCA, TPT1, CYTH3, RPL23, ITGA5

Decreased expression (100):
SPARC, FBN1, COL8A1, ZFP36L1, SOD2, UBC, COL1A2, ABCA1, FNDC3B, SERPINE1, HILPDA, P4HA1, DPYSL3, CYLD, SERPINE2, NT5C2, TNFRSF10B, ADM, SETD5, WTAP, IFIT2, NDRG1, AKT3, FTH1, SBF2,
PICALM, ADAM17, MAP3K2, ADAM9, LPCAT2, MBNL2, KMT2E, PHLDA1, GPBP1, MEIS2, AUTS2, DKK1, CD109, FRMD5, HIP1, CRIM1, COPA, TNIP1, SPAG9, DIRAS3, WDFY1, NFKBIZ, GPC6, DENND5A, NAMPT,
IRF1, ERO1A, IER3, XPO1, QKI, SSBP2, PCGF5, OGA, ESYT2, TSC22D2, DDIT4, KIF13A, ZNF207, ABI1, RICTOR, WARS1, SKIC3, KCTD9, HELZ, KDM6A, GOLGA4, RNMT, RTN4, SDK1, INSIG2,
TPM1, JAZF1, BBX, ARL15, SSH2, PIAS1, CAPN7, FHIP1A, TAPBP, RNF145, INSIG1, GPCPD1, RREB1, CLINT1, EPAS1, ANKRD33B, NFKBIA, NFAT5, RNF24, PDIA3, GGNBP2, PRKD1, TBL1XR1, UGCG, B4GALT5
